Organism: Homo sapiens
Source: Harmonizome dataset Carcinogenome Chemical Perturbation Carcinogenicity Signatures
Set type: small molecule perturbation
Association: gene-small molecule perturbation associations by differential expression of gene following small molecule perturbation
Measurement: gene expression by L1000 assay

Increased expression (22):
- AGR2 (anterior gradient 2, protein disulphide isomerase family member)
- UBR7 (ubiquitin protein ligase E3 component n-recognin 7)
- WIF1 (Wnt inhibitory factor 1)
- SRC (SRC proto-oncogene, non-receptor tyrosine kinase)
- STAP2 (signal transducing adaptor family member 2)
- PSMD2 (proteasome 26S subunit ubiquitin receptor, non-ATPase 2)
- PPP1R13B (protein phosphatase 1 regulatory subunit 13B)
- CETN3 (centrin 3)
- GNA15 (G protein subunit alpha 15)
- PPARG (peroxisome proliferator activated receptor gamma)
- MMP1 (matrix metallopeptidase 1)
- HBA1 (hemoglobin subunit alpha 1)
- PDLIM1 (PDZ and LIM domain 1)
- COX6C (cytochrome c oxidase subunit 6C)
- SMN2 (survival of motor neuron 2, centromeric)
- PRDX1 (peroxiredoxin 1)
- PACSIN3 (protein kinase C and casein kinase substrate in neurons 3)
- SDHB (succinate dehydrogenase complex iron sulfur subunit B)
- IGHMBP2 (immunoglobulin mu DNA binding protein 2)
- PUF60 (poly(U) binding splicing factor 60)
- DHRS2 (dehydrogenase/reductase 2)
- CNRIP1 (cannabinoid receptor interacting protein 1)

Decreased expression (20):
TIMM9, COG2, BASP1, TXNDC9, LRRC8D, ATF5, GDF15, SLC7A5, EIF5, ACTR8, STARD7, TRIB3, HOXA5, PLEKHA6, POLR3C, MLST8, DENND4B, CBX4, ERMAP, GBE1

Gene set: CRCGN017_MCF10A.TP53.M_24H:L17
ethyl methanesulfonate 33.77 um perturbation at 24 h in MCF10A.TP53.M (Carcinogenome)
